Organism: Homo sapiens
Source: Enrichr library LINCS L1000 Chem Pert Consensus Sigs
Set type: genes differentially expressed after treatment with a drug or compound
Resource: https://maayanlab.cloud/sigcom-lincs/#/Download

Up-regulated or higher (247):
SAMD4A, MSN, DAAM1, KIF14, KCTD9, JCHAIN, KPNA4, GLIPR1, GNB1, KRT14, PLK1, PICALM, COL4A5, PLEK2, KIF5B, SLAMF7, COL4A6, CST1, PHLDA1, SMTN, CXCL3, QSOX1, CAV2, PODXL, TIMP1,
CALML5, CCNB2, SLC7A1, SLC25A32, BAG2, DRAP1, CAV1, ELOVL1, FERMT2, CSRP1, EFHD2, LAMA3, PDXK, ILK, AKT1, ITGB4, CDC20, MT1G, CHST11, OSBPL3, MXRA7, DES, PTGDS, GNA11, CCN2,
CAPG, TRAPPC3, ANPEP, GAS6, CD44, SLC38A1, SMURF2, MYH9, PWP1, AMIGO2, SRF, TGFB1I1, EIF3J, PPP2CB, HSPB8, TGFBI, GRB14, CD53, TPM4, HBEGF, AREG, SACM1L, MGLL, OXTR, KRT18,
PLAUR, MFSD12, NECTIN2, E2F5, PIEZO1, CD151, CXCL1, TNFRSF12A, AXL, MAP4K5, INHBB, SERPINB7, GAL, PRKCA, NT5E, MAPKAPK2, LIMS1, CTSV, CAVIN1, CAB39, FZD5, NACC2, DKK1, CCT6A, EIF3B,
MGAT4B, DDA1, DEGS1, WSB2, INPP1, TAX1BP3, ACTN1, SPP1, POLR3G, LAPTM4B, KRT17, ALCAM, AURKA, TUBB2A, MT1M, KLC1, MT1F, SPHK1, WNT5B, JMJD6, ELK3, FSTL1, CXCL8, F3, DENND5A,
RELB, ACTC1, ANKRD27, RND3, DVL1, RHOC, SNAP25, FLNC, CCDC86, DDX39A, MYBL1, SH2B3, TPD52L2, CCNB1, ATP1B3, SLC31A2, F2RL1, CDR2L, NPC1, TGFB1, KLF6, SMS, DNAJC6, FOSL1, FHL2,
BIRC2, SERPINB2, SLC39A8, CDA, FLNA, CLGN, PALLD, ODC1, LAMB3, ACTG2, KLK10, CTSZ, KPNA2, HIGD1A, CCN1, ACTR3, ZYX, CD9, CDKN3, FXYD5, PDLIM7, TP53BP2, DLC1, GAS2L1, UBE2S,
JPT1, DUSP7, LOXL2, FGF9, SCUBE2, EMP3, FLNB, NMU, S100A10, PLK2, ANXA3, PDGFC, SEMA3C, ADAM19, BICD2, TMEM158, HMG20B, MT2A, LRRC59, TIMM13, HACD1, LAMC2, ACTN4, BIK, PEA15,
EPHA2, CORO1C, DUSP14, BOP1, KIF20A, CLTB, ARHGAP29, MT1E, MAP7D1, PFKP, TPM1, SLC7A5, STK17A, SERPINB9, SATB2, PRSS3, FNBP1, ITGA3, CSF2RB, PTTG1IP, ITGA5, NXN, PPP1R14B, COTL1, PLAU,
AMOTL2, WDR1, EBNA1BP2, NNMT, LSM5, TRAF3, DUSP3, MICALL1, SDC2, ITGA6, MICAL2, TFF1, HRAS, MT1X, DNAJB6, REXO2, CD55, ELOC, BCL2L1, MT1H, MT1HL1, EHD1

Down-regulated or lower (246):
MX2, RCBTB2, PGD, TYMS, EIF3L, C1R, GINS2, OXA1L, IDH1, SCD, ATAD2, SULT1A1, FZD4, NQO1, SELENOP, APOBEC3G, STAT1, HADH, ARHGAP32, BGN, SLC2A10, TRMT5, CYB5A, ASPN, FMOD,
FRY, TMEM176A, TMEM45A, MTHFD2, SPARC, CCNF, NOP53, S100A9, PGM1, TFF3, LONP2, CYP4F3, FAM13A, RPS25, COL6A3, VLDLR, THBS2, BTG1, ALDH6A1, PRAME, MTHFD1, DDIT3, EGFL6, IFI6, MPO,
CEACAM1, PHGDH, MGP, MCM6, FXYD3, GUCY1A1, MAGED1, ZSCAN18, HILPDA, DNAJB9, CFI, DHFR, AKR1C3, ALDOC, PON3, HMGB2, TMPO, ZWINT, SKAP2, ID2, PMM1, SLC17A3, PCYOX1L, HLA-DQA1, HLA-F,
DEPP1, BTN3A1, AEBP1, GLUL, PDIA6, CDC45, ABHD10, BDH2, ALDH3A2, ADM, VCAM1, COXFA4L2, AKR1C1, CANX, CDK1, PRIM1, ECM2, TM2D3, SLC2A3, LETMD1, AKR1B10, TFDP2, GNPDA1, SHMT1, DDIT4,
CES1, IFI44, BET1, IFIT1, NOTCH3, CPE, SLC25A6, UCP2, SMAD1, ABCB6, CUL4B, ADD3, AMACR, ATP5MC2, TOP2A, UBE2A, SLC37A4, S100A8, MSH6, NISCH, PDGFRL, SCGB2A1, TNFRSF11B, SLC16A4, UQCRH,
CAPN3, ALDH3A1, CDK4, BHMT, RRM2, DNTT, GSTA1, UNC119B, CHI3L1, FGG, KRT13, RNF128, MDK, CEACAM6, SULT1A2, TOPBP1, ZNF586, MCM2, CYP1B1, PIR, ALDH1A1, TOMM70, IFITM1, C1S, TUBB,
RAD51AP1, PFDN5, CCNB1IP1, HBP1, WEE1, PFKM, CSTA, CBX5, KCNJ2, ATP1B1, AP3M2, UNG, IDH2, RBBP4, HOXA10, LRRC17, PCLAF, EPHX1, RRM1, WFDC2, HLA-B, RNASE3, KLF2, HSPA6, FTO,
DNAJB1, PPP1R3C, IFI44L, FOXJ3, MCM5, C1RL, EAPP, KCNJ15, AKR1C2, PDGFD, HOXA5, TNFSF10, B4GAT1, TCIM, DCN, CHEK2, TSC22D3, HES1, IGFBP5, UBE2L6, NIPSNAP1, SSPN, CYP4B1, DCAF16, SCPEP1,
OAS2, MAFB, SELENBP1, RFC2, HSPA1A, CASP2, PSME1, DDX11, NMB, HPGD, HNRNPA1, OAS1, PIK3C2B, NUSAP1, UBE2C, MXI1, ECHDC2, COL3A1, PCNA, GPX2, BBOX1, LUM, TMED10, TMEM14A, ROBO1,
ORAI3, AR, MYLIP, SH3YL1, TSPAN31, TMEM97, MCM3, PLPP3, ANG, TRIM22, TMEM131L, RASGRP1, MAP2K6, ERGIC3, HLTF, TSPAN6, MX1, LTA4H, DTL, AHCY, CRYL1

Gene list: Colchicine
